# JAM3

Organism: Homo sapiens
Source: Harmonizome dataset LINCS L1000 CMAP CRISPR Knockout Consensus Signatures
Set type: gene perturbation
Association: gene-gene associations by differential expression of gene A following perturbation of gene B
Measurement: gene expression by L1000 assay

junctional adhesion molecule 3. Tight junctions represent one mode of cell-to-cell adhesion in epithelial or endothelial cell sheets, forming continuous seals around cells and serving as a physical barrier to prevent solutes and water from passing freely through the paracellular space. The protein encoded by this immunoglobulin superfamily gene member is localized in the tight junctions between high endothelial cells. Unlike other proteins in this family, the this protein is unable to adhere to leukocyte cell lines and only forms weak homotypic interactions. The encoded protein is a member of the junctional adhesion molecule protein family and acts as a receptor for another member of this family. A mutation in an intron of this gene is associated with hemorrhagic destruction of the brain, subependymal calcification, and congenital cataracts. Alternative splicing results in multiple transcript variants.[provided by RefSeq, Apr 2011] (NCBI Entrez Gene Database, 83700)

Increased expression (249):
SSBP2, SCGB1D2, SCGB2A2, MMP1, TXLNA, PDGFRA, GOLM1, DACH1, CDC20, HTRA1, CXCL14, GAA, NFATC3, BLNK, KLK10, TWIST1, MAP7, CXCL12, CLIP2, PRG2, SDC1, RRAGD, NEBL, MX1, NID2,
PRPF4, MYB, ELANE, KLK5, PUF60, ECM1, CLC, ID4, AKR7A3, ZDHHC6, LRRC15, DCN, HBD, COMP, KLK7, IRF7, CA12, COL9A2, KRT2, CXCL3, AEBP1, BGN, SLC12A2, IFI6, CLTB,
MT1H, GAS1, MT1F, CALML5, KLK6, IPO13, AKR7A2, ALCAM, VCAM1, CEACAM5, LORICRIN, LCN2, CTBP2, ARHGAP29, H1-0, ALOX15B, ABCA2, SOX9, AURKB, GMPR, TMEM45A, CRYBG3, PDLIM2, SORBS3, SCUBE2,
GALNT10, PFKL, ACTN4, HMGCS2, GPSM2, GNAI1, FBP1, CRABP2, TYRP1, PRKD2, EFNB2, P3H4, CYFIP2, EPHB2, CLDN3, HEPH, NPIPB3, TLE1, CTSG, CTSD, KLK8, OAS3, LAMP5, GJA1, DPEP1,
MT1X, NVL, GALNT6, NFKB2, LAMP1, RNASE2, KRT1, FGFR1, TPSAB1, PMP22, RAB8A, KIF13B, EMILIN1, ESR1, DNTT, PXMP2, DAB2, ADIRF, EHD2, CCNB2, MT1HL1, ENG, CAVIN1, PFKFB3, PCDH9,
TRIM28, AOC1, ANPEP, KAZN, ARG1, UBA1, BCAT2, RPS6KA2, GREM1, NR2F6, CA2, FASN, RNF167, MT1E, FAM171A1, SLCO4A1, FXYD2, FOXD1, IRX5, S100P, VARS1, DNM1, DEGS1, COL5A1, DMTF1,
NR2F1, NPR3, BUB3, EGLN3, MINK1, EPB41L4B, DSG1, PMVK, CEBPA, CCNF, MMP3, JMJD6, ACADVL, HMG20B, DSE, IDH2, TGFB1, TTC39A, KANK1, PLAGL1, TNS3, GAREM1, SNCA, COL10A1, ALDH4A1,
BBOX1, TMEM63A, BHLHE41, FST, MT1G, LCE2B, HPGD, KLK11, MELK, MZB1, TARP, EPS8L1, COL11A1, DAAM1, TTC38, CPSF1, LMNB2, CTDSP1, BTK, PPP1R3C, AMOTL2, CRYBG1, IFI44L, ITGB4, PRRC2A,
IFIT1, CDR2L, LAMB2, SAFB2, ANGPTL2, GAS6, ITGBL1, MLPH, LSS, RHOD, SLC39A8, TECR, SMYD3, TUBG1, PLXNB2, IGLL1, BICC1, ASF1B, CDH11, FSTL1, SEMA5A, SMAD3, PDXDC1, G3BP1, ALDOB,
MYBL2, PPP1R13L, SLC4A2, CUEDC1, HERC5, SULT1C2, PDCD4, PITX3, CDCA8, CD320, HYOU1, AZU1, IGFBP4, BSPRY, FDPS, GTSE1, DSC1, FKBP10, INTS1, PDZD8, PDGFRB, COG7, HDHD3, AHNAK2

Decreased expression (249):
CXCL9, SNAP25, KRT19, LY96, NUDT9, CD59, RARRES1, S100A10, KRT13, PAK1, FN1, SERPINF1, GLUL, NELL2, STC1, PRNP, CCK, C3, WFDC2, MYBPC1, ANXA1, ITGAE, IDO1, MPZL2, AKAP7,
TRIM22, SNX10, CXCL13, MOB4, ARPP19, SGK1, RPS4Y1, BEX1, CXCL10, MGP, MED21, ALDH1A1, CD93, RGCC, GABRA5, SV2B, SYNGR3, PSMA3, CD52, CXCL8, LMO3, SERPINB8, AP1S2, MAFB, HSPB8,
MAGEA3, ADAM10, GPNMB, IKBKE, YPEL5, CES1, SCGB1A1, OLFM1, TACSTD2, DNM1L, PRKCB, MAGEA12, EXOC5, PLAAT4, ATP6V1C1, SAT1, ASNS, SELENOT, SCAMP1, CD40, MAOA, TMEM230, SLC35G2, TTN, C4BPA,
GZMA, PRAME, PSMA1, PTGS2, SPTSSA, IL1RN, ACKR1, VSNL1, CACNA2D2, TCIM, VLDLR, SSX1, ARL6IP5, RNF14, CHEK2, CAPRIN1, LGALS2, TMEM135, MAP3K7CL, ARHGEF3, SYBU, BAG2, HLA-DOB, RPRD1A, ATG5,
FGF13, MARCKS, SINHCAF, IGF2BP3, DAZAP2, YWHAZ, COMMD10, NRN1, SPRR3, HLA-DRA, STAT6, COL15A1, TSPAN13, TMEM100, SLC7A11, TFPI, SFTPD, SDCBP, YAF2, PTGIS, TSPAN6, HIPK3, IFNGR1, FGG, RSL24D1,
DES, GABRA1, PGD, GABRP, DHRS2, YWHAH, CTSB, H2BC12, DYNC1I1, FOXG1, GNA13, MMP12, STXBP6, ARG2, ATF3, NR4A2, CD55, PENK, NIBAN1, MREG, TNNC1, C11orf58, SLC2A3, IL6ST, GABARAPL1,
CD86, ACTG2, CHGB, GOLT1B, BCAP29, RAB1A, SLC25A6, ERGIC2, GLRX, CD27, LAMP3, LPAR6, SPARCL1, SERPINA3, ASPH, ITM2A, ASAP1, SOX11, TMEM70, ZNF532, C1S, NLGN4X, CDH1, EIF5, CCR7,
RAD23B, CAV1, CTNNA2, GPC3, BACH1, ADAMTS1, MET, NPTN, TUBA1A, RNF7, UBE2B, PLCB1, RESF1, WIF1, HP, CPB1, GDE1, ZNF195, DERL1, RCHY1, SLC12A5, ACTN2, CD163, MYOT, SQSTM1,
EPS8, NFE2L2, SDC2, TFPI2, DEPTOR, FOSB, CCL19, ATAD2, MIR22HG, CCL14, CD8A, B4GALT6, EPCAM, CD2, FYB1, TAF9B, MTX2, NPY1R, PKIA, EPAS1, SLC38A2, ATP5MJ, LPXN, F3, TIGAR,
PCSK1, TANK, HLA-DQA1, EML4, GPR171, NCKAP1L, GTPBP8, HACD3, CXADR, NPTXR, GNAQ, SUMO1, RNF41, IPO5, MRPS30, MICAL2, ERBB3, RPS6KA3, TGM2, CMAHP, ZNF654, AGFG1, MDM2, CTSZ

Link: https://ncbi.nlm.nih.gov/gene/83700
